Gene list: LJP009 HCC515 24H-XMD-1499-1.11
Species: Homo sapiens
Database: Enrichr library LINCS L1000 Chem Pert
Set type: genes differentially expressed after treatment with a drug or compound
Resource: https://clue.io/

Up-regulated or higher (29):
ACTG2, ADAMTS1, ALOX5AP, BASP1, BCL6, DLK1, EFNB2, ELANE, ERBB4, FBP1, FKBP11, GRN, GSTM3, HK1, HMOX1, HOPX, KIF5C, LTF, MEGF9, NEFM, PIP, PRPF4, RGS4, SCG5, SCN3A,
SCUBE2, SLC4A4, SLPI, TFF1

Down-regulated or lower (20):
- NDRG1 (N-myc downstream regulated 1)
- NTS (neurotensin)
- RDX (radixin)
- STK26 (serine/threonine kinase 26)
- ST6GAL1 (ST6 beta-galactoside alpha-2,6-sialyltransferase 1)
- CEMIP (cell migration inducing hyaluronidase 1)
- MDFIC (MyoD family inhibitor domain containing)
- MMP10 (matrix metallopeptidase 10)
- GSDME (gasdermin E)
- TMEM176B (transmembrane protein 176B)
- IGF2BP3 (insulin like growth factor 2 mRNA binding protein 3)
- CXCL9 (C-X-C motif chemokine ligand 9)
- KRT81 (keratin 81)
- KIF14 (kinesin family member 14)
- LEF1 (lymphoid enhancer binding factor 1)
- CXCL11 (C-X-C motif chemokine ligand 11)
- CAST (calpastatin)
- IDO1 (indoleamine 2,3-dioxygenase 1)
- TIMP3 (TIMP metallopeptidase inhibitor 3)
- SCGB2A1 (secretoglobin family 2A member 1)
